Organism: Rattus norvegicus
Source: Enrichr library DrugMatrix
Set type: genes differentially expressed in rat or human cells and tissues after a compound
Resource: https://ntp.niehs.nih.gov/drugmatrix/

Up-regulated or higher (325):
G3bp2, Nap1l4, Atp5mf, Ndufb8, Gchfr, Fbxo9, Taldo1, Vdac3, Plin3, Gnmt, Macrod1, Spp2, Rpsa, Cd3d, Ufsp2, Ugdh, Hadh, Selenof, Sar1b, Slc6a13, Nme3, Ldhal1, Canx, Emc3, Wfdc2,
Ahcy, Rps10, Ccs, Tpt1, Atp5f1c, Rpl39, Ang, Akap4, Snx3, Ndufb7, Tgif1, Sephs2, Rpl23, Cyp2c11, Mrps30, Gsap, Mrpl41, Ppp2r1b, HSD3B, Pacc1, Farsb, C1s, Ciao2b, Cr1l, Acsl4,
Apoa1, Sdf4, Wdr83os, Manf, Cth, Urah, Klf6, Mtch2, Aldh6a1, Fetub, Retsat, Rab6a, Plg, Pxmp2, Gk, Slco2b1, Itih3, Ethe1, Prelid1, Nob1, Apoa5, Zfp36l1, Chdh, Timm13, Acat1,
Higd2a, Ctdsp1, Tmem256, Atf3, Fads1, C5h1orf210, Atp5f1a, Vps29, Slc38a4, Serpina10, Kynu, Nr1h4, Rnf128, Ca3, Tsc22d3, SULT1C1, Psmb7, Rpl12, Rpl10, Ifrd1, Mat1a, Upb1, Etf1, RGD1565157, Cib2,
Copz1, Grhpr, Phb2, Selenbp1, Dram2, Mrfap1, Me1, Cyp3a23-3a1, Rpl18, Zfp598, Scp2, Sec11a, Trappc5, Ak4, Hsbp1, Gls2, Prodh2, Gck, Tarbp2, Mtarc2, Dctpp1, Atp6v0e2, Pck1, Tmem150a, Tat,
Tmem223, Cisd1, Lamtor2, Ndufs7, Trappc6a, Depp1, Hrg, Rps20, Selenop, Zfyve21, Gabarap, Itih4, Pnrc1, Dusp11, Rnf130, Irf2bpl, Ets2, Chmp5, Pon1, Nipsnap3a, Akr1a1, Immt, Itpa, C1qbp, Stradb,
Acsm2, Fcgrt, Rarres2, St3gal6, Psmc1, Man1a1, Nit2, Churc1, Cope, Slc38a2, Cyp51, Guk1, Gjb1, Ftcd, Mgmt, Ndufv2, Acta2, Sec11c, Etfb, RGD1564906, Mrps35, Hacl1, Tram1, Rnase4, Golga7,
Atp6ap2, Tent2, Hikeshi, Timm23, Rad23b, Amfr, Anapc5, Nrep, Ube2g2, Rraga, Ndufa10l1, Ndufb11, Mtr, Sc5d, Vmp1, Ndufs2, Exosc4, Abhd2, Psma6, Hmgn1, Srsf11, Fgb, Cela1, Fech, Rbm39,
Plau, Sod1, Pcbp1, Luc7l2, Aif1, Nudt4, C1qc, Shfl, Clpx, RGD1565889, Dync1i2, Cmpk1, Id2, Nr0b2, Rpl29, Dennd5a, Mpc1, Mbl1, Dcxr, Txn1, Pex13, Pemt, Sec22b, Pigr, Slc19a2,
Tars1, Mrpl27, Crot, Nupr1, Cept1, Tmbim6, Orc4, Ran, Lgals8, Apoa2, Hp, Fmo1, Vkorc1, Babam1, Pgcka1, Btf3, Cdc42, Nfe2l2, Commd5, Ppp1r3c, Lyplal1, Nsdhl, Psmd2, Psma1, Trim28,
Cyp2c22, Rbbp7, Rps19, Lypla2, Ndel1, Nipsnap1, Egfr, Ephx1, Slc25a25, Ankrd13c, Ndufa5, Apcs, Rps11, Myc, Gsta2, Btg2, Uqcrc2, Sub1, Pabir1, Cd302, Echs1, Paics, Bsg, Park7, Pyroxd2,
Chka, Jun, Rnls, Bcap31, Uqcrh, Pold4, Asgr1, Pfkfb1, Serpina7, Pgam1, Idi1, Timm8a1, Prdx1, Cdo1, Trap1, Gadd45gip1, Herpud1, Cops9, Oaf, Wsb2, Spcs3, Stard10, Timm10, Wbp1l, Serpina3c,
Wbp2, Hao2, Trib1, Bzw1, Zfand6, Rps3a, Rps8, Tsku, Eif2s2, Tmem183a, Ccl22, Nme2, Ppa1, Ugt2b15, Rida, A2m, Gch1, Enc1, Hspa5, Cyp7a1, Dhtkd1, Ncln, Adtrp, Fth1, Atp5po

Down-regulated or lower (275):
Pnp, Slc22a7, LOC100125365, Mcee, Stac3, Mrps5, Acads, C18h18orf32, Csde1, Rai14, Gamt, Akr1c14, Plk2, Ugp2, Dapk1, C3, Ttn, Cops4, Clp1, Pgrmc1, Sert1, Glod5, Dab2ip, Vdac2, Ltbp4,
Hspb3, Acsl1, Adora3, Swi5, Stau1, Adra2b, Serpind1, Rb1, Tubb4b, Sptbn1, Abcb6, Pitpnb, Pah, Pcyt2, Cavin3, Mrps23, Akr1d1, Selenow, Cp, Cyp3a18, Mst1, Fbxw5, Plekhb1, Slpi, Dnajc3,
Plpp3, Ier2, Rab5if, Dohh, Clu, Ccdc47, Slc10a1, Abcc6, Haao, Scarb1, Tmem176a, Asic3, Cd74, Comt, Acadm, Enpp2, Abcc2, Slc39a8, Npc2, Serpini2, Smad5, Atp5mc1, Mmp2, Bkgd, Bckdhb,
Capn15, Cpt2, Prkd3, Id3, Mrpl9, Pccb, Hspa8, Eef1b2, Psma5, Decr1, Ibsp, Pkig, Sypl1, Tm4sf4, Alas2, Ddc, Ybx3, Rbp1, Acox1, Esd, Micos10, Hsd3b7, Mxd4, Apoe, Mrpl28,
Adi1, Arap1, Kgd4, Cbs, Tcp1, Eef2, Dnpep, Dusp2, Slc38a3, Apoc1, Mrpl16, Cdipt, Rcl1, Txnip, Cyp1a2, Vtn, Dnase1l3, Lamp2, Eif5, Ubqln1, Pon2, Csrp1, Abcf2, Col18a1, Fabp7,
Hmga2, Gclm, Cycs, Alb, Pgk1, Pgap6, Orm1, Pbld1, Hand1, Hnrnpk, Azgp1, Bola1, Mgst1, Gc, Acaa2, Prph, Tmpo, Pdia3, Tln2, Lsr, Serpina3n, Aldh3a2, G6pc1, Dnajc15, Dpyd,
Cpb2, Slc37a4, Gstm1, Gsta3, Agl, Osgin1, Mogs, Lcat, Sf3b2, Creg1, Acy1, Sdhb, Gstt3, Hsd17b2, Srsf5, Papss2, Cul3, Cltc, Copa, Pcca, Mif, Katnbl1, Hspe1, Litaf, Cox7b, Tmed7,
Tst, Fos, Rtcb, Ei24, Serpina3m, Sumo3, Cyp4f6, Isca2, Rbm8a, Uxt, Atp5mc3, LOC120101643, Lrp1, Bag3, Acadvl, Inhbe, Adh1c, Kcna2, Otc, UGT1A6, Tbce, Acadl, Tmed2, Sh2b1, Gda,
Ghdc, Napa, Furin, Snw1, P4hb, Fabp1, Cpn1, Rpl10a, Csad, Acox2, Tbca, Dlc1, Degs1, Psmc2, Cyp2c6, Srd5a1, Adipor2, Nr1h3, G0s2, Atp5f1d, Cd14, Scn4a, Msmo1, Actl6a, Ldha,
Ccl6, Tmt1a, Ddx1, Maob, Pecr, Cyp2a2, Echdc2, Slc22a18, Vps25, Sult1e1, Mgat4b, Hibadh, Tpsb2, Cmc1, Gdf15, Ephx2, Copb2, Sult1a1, Avpr1a, Serf2, Vps51, Trnt1, Cxcl12, Babam2, Perp,
Mgat3, Pttg1ip, Pts, Anapc2, RT1-Da, Rrp7a, Nlgn2, Sparc, Cfi, Nptxr, Mrpl15, Hadhb, Rack1, Abi1, Serping1, Ip6k1, Apoo, Map2k5, C13h1orf115, Cyp2f4, RGD1561181, Foxa2, Sult2a1, Serp1

Gene list: Ciprofloxacin-72 mg/kg in Corn Oil-Rat-Liver-3d
